CPC004 VCAP 24H-ag 957-10.0
Homo sapiens, Enrichr library LINCS L1000 Chem Pert

Set type: genes differentially expressed after treatment with a drug or compound
Resource: https://clue.io/

Up-regulated or higher (48):
- PTK2B (protein tyrosine kinase 2 beta)
- ARHGEF3 (Rho guanine nucleotide exchange factor 3)
- GAPDH (glyceraldehyde-3-phosphate dehydrogenase)
- AP3S2 (adaptor related protein complex 3 subunit sigma 2)
- SORBS3 (sorbin and SH3 domain containing 3)
- DDX18 (DEAD-box helicase 18)
- TBKBP1 (TBK1 binding protein 1)
- LSM14A (LSM14A mRNA processing body assembly factor)
- ECI2 (enoyl-CoA delta isomerase 2)
- CASKIN2 (CASK interacting protein 2)
- CEBPD (CCAAT enhancer binding protein delta)
- CANT1 (calcium activated nucleotidase 1)
- POLD4 (DNA polymerase delta 4, accessory subunit)
- DYNC1LI1 (dynein cytoplasmic 1 light intermediate chain 1)
- CYP2U1 (cytochrome P450 family 2 subfamily U member 1)
- CHRM5 (cholinergic receptor muscarinic 5)
- BNC2 (basonuclin zinc finger protein 2)
- SCCPDH (saccharopine dehydrogenase (putative))
- FOXF1 (forkhead box F1)
- NOC2L (NOC2 like nucleolar associated transcriptional repressor)
- CDH15 (cadherin 15)
- AASS (aminoadipate-semialdehyde synthase)
- CD81 (CD81 molecule)
- CCNA2 (cyclin A2)
- CAPRIN1 (cell cycle associated protein 1)
- FIS1 (fission, mitochondrial 1)
- EDEM3 (ER degradation enhancing alpha-mannosidase like protein 3)
- BBX (BBX high mobility group box domain containing)
- CLN3 (CLN3 lysosomal/endosomal transmembrane protein, battenin)
- ARID1A (AT-rich interaction domain 1A)
- ERGIC3 (ERGIC and golgi 3)
- LYRM1 (LYR motif containing 1)
- ATAD2 (ATPase family AAA domain containing 2)
- DDX49 (DEAD-box helicase 49)
- EP300 (EP300 lysine acetyltransferase)
- HCG4B (HLA complex group 4B)
- CCL19 (C-C motif chemokine ligand 19)
- TMEM258 (transmembrane protein 258)
- ANKRD12 (ankyrin repeat domain 12)
- SLC2A6 (solute carrier family 2 member 6)
- MYLK (myosin light chain kinase)
- AKT3 (AKT serine/threonine kinase 3)
- B9D2 (B9 domain containing 2)
- RPAP1 (RNA polymerase II associated protein 1)
- ERG (ETS transcription factor ERG)
- MLNR (motilin receptor)
- KDR (kinase insert domain receptor)
- APPBP2 (amyloid beta precursor protein binding protein 2)

Down-regulated or lower (56):
- HSPA1A (heat shock protein family A (Hsp70) member 1A)
- TSPAN4 (tetraspanin 4)
- IFT122 (intraflagellar transport 122)
- GAL3ST1 (galactose-3-O-sulfotransferase 1)
- GPR137 (G protein-coupled receptor 137)
- CETN3 (centrin 3)
- JADE2 (jade family PHD finger 2)
- ACRV1 (acrosomal vesicle protein 1)
- DOCK9 (dedicator of cytokinesis 9)
- ZRSR2 (zinc finger CCCH-type, RNA binding motif and serine/arginine rich 2)
- AGGF1 (angiogenic factor with G-patch and FHA domains 1)
- POLR1HASP (POLR1H antisense, pseudogene)
- ZNHIT1 (zinc finger HIT-type containing 1)
- NPAS2 (neuronal PAS domain protein 2)
- ZNF93 (zinc finger protein 93)
- SMNDC1 (survival motor neuron domain containing 1)
- HGF (hepatocyte growth factor)
- CD320 (CD320 molecule)
- APAF1 (apoptotic peptidase activating factor 1)
- CPOX (coproporphyrinogen oxidase)
- CACNG1 (calcium voltage-gated channel auxiliary subunit gamma 1)
- ITCH (itchy E3 ubiquitin protein ligase)
- RACK1 (receptor for activated C kinase 1)
- YRDC (yrdC N6-threonylcarbamoyltransferase domain containing)
- DNAJC9 (DnaJ heat shock protein family (Hsp40) member C9)
- PPP1CA (protein phosphatase 1 catalytic subunit alpha)
- CYP2C9 (cytochrome P450 family 2 subfamily C member 9)
- ERBB2 (erb-b2 receptor tyrosine kinase 2)
- PARM1 (prostate androgen-regulated mucin-like protein 1)
- CLK4 (CDC like kinase 4)
- NRG1 (neuregulin 1)
- GNA11 (G protein subunit alpha 11)
- SPTAN1 (spectrin alpha, non-erythrocytic 1)
- ZYX (zyxin)
- ZP2 (zona pellucida glycoprotein 2)
- CACNG2 (calcium voltage-gated channel auxiliary subunit gamma 2)
- ZNF839 (zinc finger protein 839)
- BCAT1 (branched chain amino acid transaminase 1)
- TAF6 (TATA-box binding protein associated factor 6)
- EIF3G (eukaryotic translation initiation factor 3 subunit G)
- GZMH (granzyme H)
- TRAPPC13 (trafficking protein particle complex subunit 13)
- CTNNA1 (catenin alpha 1)
- DBP (D-box binding PAR bZIP transcription factor)
- ATXN10 (ataxin 10)
- ZSCAN12 (zinc finger and SCAN domain containing 12)
- HAUS6 (HAUS augmin like complex subunit 6)
- ARSD (arylsulfatase D)
- CHST3 (carbohydrate sulfotransferase 3)
- ZNRF4 (zinc and ring finger 4)
- ETF1 (eukaryotic translation termination factor 1)
- LPGAT1 (lysophosphatidylglycerol acyltransferase 1)
- ZNF84 (zinc finger protein 84)
- PAICS (phosphoribosylaminoimidazole carboxylase and phosphoribosylaminoimidazolesuccinocarboxamide synthase)
- ZPBP (zona pellucida binding protein)
- ZSCAN16 (zinc finger and SCAN domain containing 16)
